Organism: Homo sapiens
Source: Enrichr library L1000 Kinase and GPCR Perturbations
Set type: genes differentially expressed after knockdown, knockout, mutation or overexpression of the named gene
Resource: https://clue.io/

Up-regulated or higher (300):
RANBP3, SPRYD7, NUDT7, GPATCH4, TIAM2, NOS1, DUSP11, IRGQ, MTOR, ADCYAP1R1, MAP3K7, ARMC9, ZNF74, HIVEP2, ZNF3, CCDC82, SNTB2, DEDD, ANKFY1, SECISBP2, VAC14, CNTNAP2, IFT38, CDK10, SMARCD1,
ZBTB7A, SCAND2P, TBR1, IFNW1, NRF1, MEGF6, DSTYK, ZNF224, TRPV6, MTMR10, ZNF34, DDX19A, RSF1, ATXN8OS, BBS9, KLHL18, DXO, H4C2, CCDC30, KCNV1, TEX15, FGF12, POLR2K, KLHL35, ZNF23,
N4BP2L2-IT2, PAX3, ARFGEF2, USP34, ADAM30, ACKR5, ESS2, SNX16, EHMT1, FSTL4, PTPN12, SPATA6L, ATXN2L, APBA1, MOCS3, PAFAH1B1, BTRC, RNF185, ARHGEF11, ZNF132, TCP11, MAU2, HPCAL4, PSG9, GPR25,
DMWD, ZNF771, ATG4B, DDX51, MEGF8, MAP3K9, GDF11, GDAP1L1, PHKG2, HS3ST1, CASC3, MPP3, PCNX2, CCDC40, HCG4, TRAF2, CSPP1, PKDREJ, EXT1, CDKN2D, TNPO2, VPS50, SHANK2, FBXO42, GNB5,
RANBP10, NUFIP1, C3orf36, RO60, NXF2, ADAM10, S1PR2, FAM106A, AAK1, TULP2, KCNAB3, WHRN, BAZ2A, CELF3, KPNA1, COPS2, TAF9B, GFOD2, SYNJ2BP, GPATCH2L, MAPKBP1, MPP2, MCC, RGS12, PVT1,
PPIEL, RGS6, ZNF576, PRSS50, PCNX1, DIS3, ADCY6, RASGRP2, PAPOLG, PLXNB1, FBXW4P1, IGF2R, GSDMB, ZNF695, HIPK3, LPCAT3, CA5B, DMPK, PIDD1, DYNC2LI1, PTPN1, POU2F1, ZNF484, R3HDM1, NYX,
PRPF31, WDR48, RBM19, OSBPL10, ZNF343, TBC1D30, OR1A2, KLHL28, R3HCC1L, BRAP, HAND2, HIF3A, NAA60, MTFR1, MED9, PCNA, FLRT1, ALOX12, PSG1, GPR157, EGFR, PANK4, PCDHGA11, FNDC8, DTWD1,
PTCH2, CTAGE1, CCDC33, SYF2, HYDIN, C2orf42, ATG5, CRHR2, ERCC4, ZNF79, PSG6, KLHL20, AHI1, ZNF223, PSG3, ADPRH, SPATA2, SLC35A1, COQ6, PIK3C3, ANKMY1, ALKBH1, ZSWIM1, SENP6, TRPV5,
FEZF2, PCDHGA1, RABEP2, SUPT20H, PSKH1, BTBD18, ATG12, MGC2752, DNASE1, BMP8B, PSG2, SIRT4, ROBO4, KHDC4, LOC157562, TRBC2, ZNF180, LINC02249, SIRT3, SLC4A5, POFUT2, SLC1A6, L3MBTL1, POU2F2, AKAP9,
SRSF11, ZNF770, GOLGA8G, PRO2964, MASP2, KCNH4, LOC441601, EDA, TMLHE, KLHL25, CCDC71, GNAT1, SLC9A8, NF1, FOXH1, NPHP4, KCNA2, SMG7, ZNF141, ANKRD12, RBM12B-AS1, PHF8, STX4, KIFC3, OR2J2,
SUGP1, ZNF221, CLEC16A, ZFP36L1, LOC92249, FKBP14, NR5A1, TRIM62, CNTLN, RPS28, TBC1D17, SETD4, STX6, ZNF75D, KCNQ2, ARPIN, CASP2, SEMA7A, WBP4, ZNF500, NFKB2, CEP162, PHTF1, GRTP1, PIWIL2,
NPHP1, FSCN3, RRN3P1, ZER1, SLC6A16, RPL28, TUBGCP4, SLC6A2, MTHFSD, ZSCAN9, ATG2B, IL23A, CYTH1, VPS13B, CYLC1, PHF24, TYMS, FNTB, SP3P, RUNX1T1, NCDN, RNF40, ZCCHC4, NFATC4, CHRNE

Down-regulated or lower (300):
ERN2, ULBP1, PLK4, PRDM9, HNF1A, RPL27, TP53TG5, CLUL1, RNF31, ZDHHC24, TADA2A, CNGB3, LOC644450, OR2H2, RPL9, CASP3, NACA2, NIT1, WNT8B, FGF17, ATP1B4, RPS27, ZNF839, RDH8, RRP8,
ALDOAP2, DKFZP434C153, ZNF236, WRAP53, TRGV5, TBL1Y, MMP25, SPACA1, CEMP1, MYC, PYGO1, SIGLEC7, TAGLN, OTUD7B, HDAC11, PIN1P1, SLC22A6, BMP2K, KIF25, HOXA6, KCNH1, PCBP1, ETFB, SNCG, RRP1B,
PELP1, C22orf46P, IL17A, MTHFR, IGLV6-57, OR10H1, ATP6V0A2, MYH14, LILRB4, HSPB1, MTREX, MED16, LOC100507630, CTCF, NUP93, RAD51D, RPL7, CCT8, ZSCAN5A, LOC100287483, OPRL1, TARBP2, KRT75, TXNRD3, ITPK1,
NKX2-5, GTSE1, KLHL7, PALS2, ZFP2, ZIC4, TRIM3, TMEM238L, PPEF2, GRK6, DCTN1, THAP3, ACTL7B, RPL41, HRH2, PLOD3, NKX6-1, NUP205, MYL5, ID2B, GLP1R, TCOF1, PKD2L2, EXTL3, GPR27,
SLC15A1, S100A5, NUDT18, SYDE1, THTPA, ZBTB14, NENF, DSPP, LOC400084, RPS3A, KCNA3, ZNF85, KCNK10, INVS, ZSCAN12, CZIB, ZNF696, WDTC1, TIMELESS, PMM2, POU3F2, USP22, EIF5, CACNA1S, ELAC1,
KRTAP1-3, C1QBP, ZNF280B, PRDM10, SDHB, CAPN5, RMDN1, TMEM212, AP5S1, NCSTN, AVPR2, LY6G6E, CCT5, PPARD, LOC79999, FAM66D, HPS6, RAN, PCDHGB6, NSL1, CMKLR1, RBM28, DOLPP1, PRO2012, SIRT5,
CEP131, H2BC15, RECQL5, RPS14P3, NDUFAF5, EFCAB11, RPL7A, KIF1C, CDKL5, GFER, NDST2, TLL2, ACADVL, ZZZ3, ADRA2B, CEP85, TSR3, QTGAL, ADGRE3, CYREN, IFNA6, HEXA-AS1, ECE1, MRE11, CYB561D2,
C3, RBP3, CCHCR1, ZNF205-AS1, HGC6.3, HNRNPU, SLC25A30, HGH1, WAS, DPYSL2, FLJ11292, PIK3R4, LILRA1, MRPL20, SASH3, MBL1P, RNF103, PLA2G3, EXO1, SLC24A1, PPIA, PLCB2, UBE2D4, PCDHA2, P2RX3,
KDM4D, ACSBG1, UMPS, SLC25A6, CBX8, MKRN3, ACADS, INSRR, LOC100506469, CEP250, GABRG3, TMSB10, DUS2, NIF3L1, TIMP1, SLC5A12, INTS7, NGB, STK17B, BARX2, RPS18, IMPG2, CLN6, DSCC1, ELAVL1,
EBNA1BP2, BTBD7, RREB1, ACTG1, HNRNPM, CACNG5, DUT, CD68, CPLX2, OR2B6, MAP1LC3C, SSTR5, CCDC57, NEU2, TEDAR, GPR4, PDX1, BUB1, RPA1, LOC145678, GTF2E2, ADCK2, HTR7, FBXL8, C5AR2,
CFL1, RNLS, CDY1, MRAS, MADCAM1, HOXC13, GLP2R, PSME1, MAD2L1, KIAA0586, SMC4, LOC57399, KRT3, ERCC6L, RPLP0, BICDL1, DOCK2, NF2, CHAF1A, PRMT2IP, ABO, ATF6B, XYLB, HERC3, MYO7B,
C13ORF41, DMAC2L, CEBPB, EXD3, RPS10, RPN1, PTGES2, FAM13C, RNASEH2A, ERBIN, AZGP1P1, SPATA31C2, PPP1R11, ITGAL, ABCD4, NECTIN1, MINAR1, FKBP4, ANKS1B, CDK5RAP2, MYBPC3, SFPQ, OCEL1, SGK1, REEP2

Gene set: VDR knockdown 96h HEPG2
